Organism: Homo sapiens
Source: Harmonizome dataset LINCS L1000 CMAP Chemical Perturbation Consensus Signatures
Set type: small molecule perturbation
Association: gene-small molecule associations by differential expression of gene following small molecule perturbation
Measurement: gene expression by L1000 assay

Increased expression (197):
H2BC21, CCNA2, CCL2, STXBP1, HBB, FABP4, SELENBP1, CCND3, SELENOP, CCN2, SNTB2, SOSTDC1, RNASE1, ACKR1, EGR1, CEMIP2, CD3D, GPX3, ARNT, MAD2L1BP, EGR3, ADAM20, STOM, COL6A1, MBNL1,
CASP7, ABHD5, FOSB, SMPD1, MXRA5, ACTA2, TENT4A, PCOLCE, PPP2R1B, PCMT1, PPIA, TIMP2, PHF10, PER2, QKI, PHLPP2, CIDEA, DHX8, DCT, SRF, SERPINF1, KBTBD2, TAP1, ARHGEF5, ARHGEF12,
CDR2, NENF, TSPO, SLC46A3, GLB1, HCCS, CD3G, F13A1, BTD, RPL31, ZC3H12A, MGP, CBR3, TARP, POLR2B, CD8A, AQP1, TATDN2, CD8B, RPS27, KDSR, CLEC3B, PHKG2, LIF, RUNX3,
HGD, DCP1A, PRPF3, ARL3, MMD, LBH, ZFP36, GHR, TENT5A, LCK, CCL4, CASP3, TRAFD1, TUBB2B, CST7, MAF, IL1RAP, KLRK1, HOXC5, HTRA1, RAP1GAP, ITGB2, AEBP1, TPSAB1, USP11,
TIPARP, CFI, ZNF324, CPE, MYO6, ST7, DNTTIP2, LYVE1, HDAC1, MMP3, CXCL1, STK17A, IL10RA, MARCHF6, FILIP1L, SVEP1, OGA, ALOX5AP, PLXNA3, TM7SF2, RCAN1, ATF3, LGMN, SNRNP200, SNED1,
APMAP, SYNE1, RPS6KA1, PMEL, LIN7A, COPZ2, ANGPTL2, WNT16, AOC3, SUSD6, CIDEC, MIR22HG, BAG6, USP7, COX6C, UBL3, F3, ITM2A, S100A3, ALAS2, FCER1G, BCL11B, SPATA2, PMP22, DAB2,
ITGAV, LRRC8E, CAV2, ACACB, TMEM8B, S100A13, ARHGAP17, FCGRT, MMP10, CCL8, SHOC2, CD163, CD209, OCA2, GOLM1, IFITM1, KLRD1, YIPF3, SMARCA1, NDUFB11, CALCRL, PPP2R5A, RPLP0, KDM5B, MBD1,
BAZ1A, ACTL8, BTN2A1, MAP2K6, ADNP2, WAS, ARID5B, B3GALT4, DDR2, FBLN5, CD81, NEDD9, IRF1, ADIPOQ, COLEC12, ZNF606, KIAA0040, ICAM1, MAGED2, MS4A5, IP6K2, RMC1

Decreased expression (336):
XPOT, SERPINI2, PTCD1, EIF4EBP1, MORC1, SGCA, NLRP3, TSR3, CYSLTR1, FAM174C, OR7C1, SPATA31F2P, SMIM2, MIS18BP1, AMELX, TUBBP5, APEX1, KSR1, RAD52, F2RL3, SLC18A1, ITGB1BP2, NABP2, EXOSC1, PGAP4,
HTN3, ADAM3A, UAP1L1, DHX35, CDY1, PPCDC, GPR22, NTN3, MRPS18C, INTS13, LOC100130331, LRRC8D, CYP2W1, ADGRV1, XRCC3, DTWD1, MRPS27, FGF22, HTN1, PFKFB4, TXNDC15, PSG3, ECSIT, SARS1, B4GALT7,
SMAGP, SLC7A11, HOXA3, ZNF157, STEAP1B, MAP3K20, CAPN6, NPM3, ADORA1, JPH3, MRPL24, ABCD2, RNF128, LSM4, ZNF749, ATP1B4, MROH9, CDC42EP3, SMR3A, SPINT3, ZNF674, TAF6, MYH15, MUC7, RAB3GAP1,
ADGRE3, MILR1, DDIT4, AVP, SHMT2, SH3TC2, DDC, MAGEB3, LRRC37A4P, MCF2L2, HMGCL, DUS4L, ZNF232, SMR3B, OR2B6, TUBGCP3, CRYBB3, MSX2, TIMM9, CC2D2B, IARS1, WDR18, TRIB3, TRPV5, CPSF4,
EFR3A, PCDHGB4, CEBPB, PCDH11X, HEXA-AS1, CDH4, MPI, SNX24, AGBL3, TAB1, DNAJA3, ANKRD53, DFFB, TMC7, ZNF33B, BCL2L10, PITX2, NARS1, NUP37, TRPC5, SNUPN, EDEM2, PPIB, FBXO4, WDHD1,
OR7E24, TIMM13, INVS, DNAJC10, PTP4A3, DHFRP3, FN3K, STAMBPL1, ZZZ3, AP3D1, CTBP1, SLC66A1, ATR, MLST8, NHEJ1, ESR2, PRORP, QTGAL, DVL1, TBCE, VENTXP1, FAM86B1, ZNF493, C1orf174, IBTK,
NRXN1, LSM7, WSCD2, PAGE4, TUBGCP5, CCDC88A, ZFP64, COMMD4, GCM2, GARNL3, PIWIL1, ENTPD2, OR2W1, ZNF593, NXPE3, HILPDA, PDE6C, RFX7, CHRNE, OR2H1, CSE1L, CGREF1, LSM14B, PAX4, METTL16,
RNLS, NOP53, MDM4, LIAS, GP6, SLC33A1, TRPV6, CYP7A1, ADAM2, CACNA1D, FASTK, UPK3A, CRYGD, ZBTB33, MTUS2, SPG21, LONP1, ALKBH4, MYOZ2, NME6, TXNRD1, KRT12, DUX4L8, ZNF639, COMMD9,
MRPL46, WDR74, CYP2R1, TBCCD1, MYOG, MINAR1, ACOXL, FAIM2, FXN, ZNRD2, DDX50, LBX1, SLC5A12, APAF1, RAG2, MRM2, HOXA11, RIPPLY3, TELO2, TNNI1, HMG20A, DGKE, FAM216A, PRMT3, ZMYM6,
ALG12, BPESC1, NT5C, MTNR1A, ITGAX, EXOSC5, MTAP, LRRTM4, PTPRN, TBL1Y, BTBD2, CHCHD3, COPS6, TTLL4, TASL, HSPBAP1, EIF2S2, TACO1, ARFGEF2, OSGEP, CHD2, RTEL1, USP9Y, DET1, MKRN3,
ACYP1, NLE1, TSPAN2, ADGRE2, VTI1B, USP13, GPR32, LLPH, HMHB1, CDK4, YEATS2, HSPD1, QTRT1, MSTN, ZNF770, GTPBP10, SPOCK3, NPHP1, NTHL1, GNPAT, MYH3, HDHD5, C10orf95, KCNA3, TBC1D29P,
KLF8, TMEM147, MPG, ASMTL-AS1, TONSL, AGTR2, TEAD4, MRPS34, OPRD1, MARS1, ATF4, LRIG2, USP3, DSPP, CACNA1C, LILRB4, OLAH, UCN, ASNS, NPY2R, LILRA1, HYDIN, TAS2R10, FAAP24, TRMU,
FCF1, MRM1, MTMR7, CELA2B, RFPL1, BMAL2, AEN, TAS2R9, BRCA2, REXO2, R3HCC1, ARMC7, FAM135A, MOG, ADCY8, COA4, PUS1, LRRC14, GALK2, GLRA1, DAZAP1, VPS8, RPL22, PID1, JMJD7,
HTR7, CDKN1B, TAAR3P, ANKRD36BP2, SPOP, PLA2G2F, CDC14A, BCS1L, RAB29, NAT9, BIRC7

Gene list: tilorone
